Set: Muscle Hierarchical Clustered Focal GSE154254 2
Species: Homo sapiens
Database: Enrichr library RNAseq Automatic GEO Signatures Human
Study: GSE154254
Set type: genes differentially expressed between conditions of a GEO RNA-seq study

Up-regulated or higher (250):
PPP4R2, NEDD4, KLHL8, RPH3A, USP13, UNC45B, VPS36, MORC4, ZNF649, TRMT6, FRG1BP, CNOT6L, LDLRAD3, CRKL, FERRY3, IL17RB, TCAF2P1, ATL2, RIMKLB, NDUFS1, EAF1, ZNF969P, CTD-3138B18.4, TMEM170B, RLF,
CCNYL2, CSNK2A1, GTPBP4, TFCP2, RBFOX2, NIP7, RBM24, RP11-613M10.9, SMIM13, UCHL5, USP16, KIAA1549, PRTG, MAMDC2, FAM107B, DIPK2A, EIF4E3, HTR1F, GIN1, BAZ1A, KIF1B, SEMA3A, RNGTT, SLF1, TLCD4,
SEMA6A, TBCEL, CYP2J2, MYPN, BLZF1, EARS2, WWC2, DDX21, GVQW1, PLA2G4D, ZNF616, SEPTIN14, DTNA, POLR2D, ZNF254, VEZT, RYR1, EXOC6, VASH2, GRB10, VPS54, TGFBR2, SLC13A3, LRP8, UBE2G2,
USP43, BANK1, TRIP12, NAV3, ARL5A, VDR, CDV3, KLHDC10, ZBTB14, ME2, LARP4, LIG4, AGPS, GALNT4, PLCE1, RAB3IP, DMC1, KLHL31, NEXN, NUDCD1, OTUD6B, TRMT13, STK3, B3GAT2, ZNF326,
KLHL12, SLC7A6, MMAA, CYRIB, BMP2K, CARNMT1, UPRT, AC068533.7, SRL, RP11-544M22.13, MAP1LC3C, CEMIP2, SSX2IP, SIKE1, ALKBH8, PLCL2, MTRF1L, SYNC, ABI1, ABCB10, MTMR9, NAA25, MYOM2, CATSPER3, AL023875.1,
TSPAN2, GPSM2, PLGLB2, ZNF143, NOLC1, RP11-153M7.3, LIMS3, GTF2E1, JPH1, TRIM44, FASTKD3, PIAS1, SMG1P4, ZDHHC21, SLC16A2, FOXO1, MARCHF1, WDR3, DDX18, RP11-411B10.4, TARS3, KCNV1, TNFRSF13B, NUAK1, GSTCD,
TSR1, RGPD2, PREPL, TTC13, IKZF2, HCFC2, ZMYM2, TRAPPC6B, MTERF2, NANOS1, RRP15, SACK1F, PNO1, PANX1, AP4E1, MEF2A, ANKRD44, MOSPD1, ZNF654, CASS4, SHLD3, NCBP1, DAAM1, HOMER1, SINHCAF,
HHAT, TIMM8A, MSANTD4, SLC60A2, CDC14A, SENP1, CADPS, TAS2R4, CLCN5, PTER, TOMM70, CHRM5, USP15, RP11-313P13.4, DNA2, MCU, GALNT7, AGPAT5, DUSP3, MCM9, AL592183.1, SMYD1, COG2, CBLL1, DNAJB4,
MOB1B, PSMD12, CCDC141, USP12, NDUFAF7, IDE, ZNF556, MEF2C, CTC-493P15.2, UTP3, PRELID3B, HMGB1P3, LINS1, TRIM74, ZNF280B, GIPC2, WDR43, PCTP, NUP58, DNAL1, KIF5B, TMEM182, WFDC1, ZNF106, TMEM64,
RGPD6, GCOM1, EDNRA, RP11-62J1.3, ATP8B4, TFRC, MICU2, LRRC8B, AL365181.1, GADL1, HSPH1, MTREX, EIF3J, MBNL3, GGA2, PER2, PIWIL4, SCO1, PIK3AP1, PPAT, EFCAB14, WDR12, ZFAND4, RRN3, TTN

Down-regulated or lower (250):
A1BG, A4GALT, ABHD16B, ABHD17A, ABHD8, AC002398.9, AC009060.2, AC066615.1, AGAP2, ALDH16A1, ALKBH7, AMDHD2, ANKRD13D, ANTKMT, AP5B1, AP5Z1, APBA3, APLP1, AQP11, AQP5, ASMTL, ATG2A, ATP2A3, AXIN1, B4GAT1,
BAD, BBC3, BICRA, BRAT1, BTBD2, C12orf57, C1QTNF12, CACTIN, CAPN10, CASTOR1, CBARP, CBX4, CCDC106, CCDC85B, CDT1, CEBPD, CEMP1, CEND1, CFAP184, CGB7, CHTF18, CIAO3, CLCN7, CLDN22, CNFN,
COMP, COMTD1, CORO1B, CPTP, CRTC1, CSNK1G2, CTD-2192J16.22, CTSD, CTXN1, CXXC1, CYS1, D2HGDH, DAMA-236L13.20, DBP, DCAF15, DLEC1, DOHH, DRD4, DVL1, EMC3-AS1, EMILIN1, EML3, ENDOG, ERF, EVA1B,
FAAP20, FAM110A, FASN, FBF1, FBLN2, FBXL8, FBXL9P, FBXW5, FDXR, FGF18, FLYWCH1, FNDC10, GDF15, GLI4, GLIS2, GNA11, GNB3, GNG7, GPSM1, GTPBP6, H1-10, H2AC19, H4C14, HAGHL, HDAC10,
HIP1R, HOMER3, HOOK2, HOXB6, HSD3B7, HYI, ICAM1, IER5L, IFNE, INO80E, INPP5E, INPP5J, IRF2BP1, JOSD2, JSRP1, JUNB, KLHL17, LRCH4, LRP3, LTC4S, MAFF, MAP1S, MAPK8IP1, MCOLN1, MED16,
MED25, MEF2B, METRN, METRNL, MIB2, MIIP, MLLT1, MMP17, MSC, MT2A, MXD3, MXD4, MXRA8, MZT2A, NAA80, NDOR1, NDUFC2-KCTD14, NDUFS7, NFKBID, NME3, NOP53, NR1H2, OSBPL5, OXCT2, P4HTM,
PELI3, PEX11G, PFKFB4, PGAP6, PHETA2, PHLDA2, PICK1, PIGQ, PITPNM1, PITX1, PLEKHF1, PNMA6A, PODXL2, POLD1, PPIAP22, PPP1R16A, PPP1R37, PRR7, PRRX2, PSKH1, PWWP2B, RABAC1, RABEP2, RAC2, RAD9A,
RARA, RAVER1, REEP6, RELB, RELL2, REXO1, RFNG, RHBDL1, RHEBP2, RHOD, RNASEK-C17orf49, RP11-347C12.3, RP11-371A22.1, RP11-425L10.1, RP11-5A19.5, RP11-977G19.10, RP4-583P15.14, RP4-583P15.15, RP5-850E9.3, RPUSD1, RTEL1-TNFRSF6B, RUSC1, SAP25, SCARF2, SELENOO,
SF3A2, SGSH, SH3BP1, SIX5, SLC33A2, SLC38A10, SLC67A1, SLC68A1, SLC75A1, SMIM29, SNAPC4, SPATA2L, SPHK2, SSBP4, STBD1, TBC1D3I, TBXA2R, TCEA2, TCIRG1, THAP7, TMEM240, TMEM88, TNFRSF14, TNFSF12, TP53I13,
TPGS1, TRABD, TRAPPC5, TRIB3, TRIM46, TSC22D4, UBALD1, ULK1, VASN, VPS51, WDR18, WDR62, XRCC3, ZBTB45, ZDHHC8, ZFP36, ZFTRAF1, ZNF219, ZNF296, ZNF358, ZNF414, ZNF575, ZNF628, ZNF668, ZNF768
